# Benzothiazyl Disulfide-2600 mg/kg in Corn Oil-Rat-Liver-1d

Organism: Rattus norvegicus
Source: Enrichr library DrugMatrix
Set type: genes differentially expressed in rat or human cells and tissues after a compound
Resource: https://ntp.niehs.nih.gov/drugmatrix/

Up-regulated or higher (314):
Churc1, Fads1, Sparc, Rdh11, Mmp14, Lamp1, Serping1, Ppa1, C9, Sdhb, Ndufa5, Ip6k1, Rpl39, C13h1orf115, Snw1, Rps11, Cox14, Pitpnb, Taldo1, Isca2, Tpp1, Rpsa, Ppdpf, Polg2, Psmc4,
Tob2, Fam162a, Tbca, Immt, Nr0b2, Mogs, Mvk, Prxl2b, Map2k5, Use1, Itih3, Dus1l, Nlgn2, Mif, Cyp2a2, Ndufa10l1, Mtarc2, Atp5f1a, Napa, Slc22a1, Rpl10a, RGD1561181, Psme1, Sds, Mrpl30,
Pbld1, Stx5, Cox19, Psmd2, Ppcs, Klf9, Cog2, Cavin3, Klkb1, HSD3B, Fcna, Atp1b1, Gcgr, Urod, Cops9, Rbis, Grhpr, Serpina3n, Abcb6, Gpat4, F10, Atp5po, Gstp1, Pdia5, Csnk1d,
Cpt1a, Trap1, Mrpl32, Ttc1, Tagln2, Rpl32, Akr1a1, Cd302, Cyp7a1, Fahd2a, C1qa, Cox7b, Dync1li2, Ssr2, Jak3, Apoa2, Hmga2, Cela1, Tst, Cdc42ep4, Egfr, Pccb, Hadh, Tmem256, Fads2,
Diaph1, Sdf4, Ldha, Mtarc1, Creg1, Hspa5, Fmo5, Lcn2, Eif5, Tmcc2, Eef2, Comt, Ppp1ca, Cnppd1, Apoe, Cops4, Msrb1, Haao, Puf60, Hsd17b6, Adh1c, Washc3, Sult1a1, Rarres2, Atp5mc1,
Fcgrt, Aspg, Pxmp2, Araf, Rpl10, Gchfr, Nop9, S100a9, Atp5mf, Ywhag, Wbp1l, Fgb, Ldhd, Khk, Proc, C5h1orf50, Trappc6a, Mvd, Rnd2, Upb1, Fasn, Hmgn1, Sar1b, Gnmt, LOC679725,
Pmpca, Dpys, C18h18orf32, Gadd45gip1, Eif4a1, Lipc, Nupr1, Slc22a18, Sdc2, Rab17, Mafb, Fuca1, Sgta, Mrps35, Mrpl27, Psmb10, Fbxw5, Hspa8, Rnpep, Itpa, Cldn3, Tpt1, Macrod1, Mpnd, Abcc6,
Rbbp7, Naxd, Abat, Nqo1, Serpina10, Gc, Acadvl, Psmd4, Emc3, Glod5, Mgat4b, Ldhal1, Asgr2, Stat3, Manf, Ndufb8, C2, Psmb7, Prph, Mterf4, Adora3, Amfr, Bud31, Nop53, Fbxo9,
Naxe, Mpst, Gda, Cyp3a18, Amigo3, Ube2l6, Rabepk, Flna, Tmem50a, Stap2, Tnfrsf1a, Tmed9, Dnajc15, Nedd8, Dpagt1, Orm1, Rps19, Tmem214, Lhpp, Ndufa3, Grpel1, Fetub, Dnajc3, Rps15, Rpl12,
Sert1, Dnpep, Tacr1, Wfdc2, Alas2, Ttn, Eif2s1, Urah, Gys2, Nme2, Ivd, Ncln, Bola1, Cp, Mrps33, Chchd3, Ccs, Acaa1b, Mrpl16, Depp1, Psma4, Pxmp4, Pck1, Asgr1, Gbe1,
Acads, Pemt, Mgat3, Abcb11, Ndufs7, Hp, Furin, Sod1, Cops6, C4bpa, Trappc1, Spp2, C4bpb, Plpp3, Creld2, Mat1a, Vtn, Pon1, Ebpl, Slc22a7, Acly, Kmt2b, Maml3, Stac3, Ubl4a,
Itih4, Mrpl28, Kcnh1, Pfdn1, Psmd3, Anapc2, Aifm1, Laptm4b, Rps17, Tmem205, Rnaset2, Atp5f1c, Rps8, Tmem176a, Fkbp11, Bnip3l, Bsg, Srd5a1, Mrps23, Xylb, Ctsf, Rps6, Rps10, Rbks, Il6r,
Enc1, Cxcl1, Timm13, Pdk1, Ctsl, Uqcc2, Alad, Psmc2, Vkorc1, Lman1, Clk4, C3, Tgoln2, RGD1564906

Down-regulated or lower (286):
Aadac, Aadat, Abhd14b, Abi1, Acaa2, Acadl, Acadm, Acox1, Acsl1, Acsl4, Adss2, Adtrp, Auh, Ahcy, Akr1c14, Akr1d1, Alb, Aldh3a2, Aldh6a1, Amacr, Ang, Anpep, Apcs, Apoa1, Apoa5,
Apoc1, Apoo, Asic3, Tat, Atp5mc2, Atp5pb, Avpr1a, Baat, Bcap31, Bet1, Bkgd, Btf3, Bzw1, C17h6orf62-ps1, C5h1orf210, Ca3, Canx, Ccl6, Cd14, Cd1d1, Cdc42, Cdh1, Cdo1, Cdv3l1, Cebpa,
Cept1, Ces1c, CES5, Cisd1, Clpx, Cmbl, Cmpk1, Coa5, Copa, Cox5a, Cpb2, Cpeb4, Crot, Cstb, Cth, Ctsc, Ctss, Cxxc5, Cyb5a, Cycs, Cyp1a2, Cyp2c11, Cyp2c22, Cyp2c6, Cyp2e1,
Cyp3a23-3a1, Cyp51, Dars1, Decr1, Degs1, Dhtkd1, Dio1, Uox, Dpyd, Dram2, Dstn, Dusp11, Ebp, Echs1, Eef1b2, Enpp2, Ephx1, Fabp1, Fabp7, Fbp1, Fmo1, Fth1, G0s2, Gamt, Gclc,
Gclm, Gdi2, Ghdc, Gjd2, Gk, Glyatl2, Gnpnat1, Golga7, Gpha2, Gsta2, Gstm1, Gsta3, Hacd2, Hacl1, Hadhb, Hal, Hao2, Hmgcr, Hmgcs1, Hnrnpk, Hnrnpm, Hprt1, Hsd17b12, Hsd17b2, Hspb3, Hspb8,
Hspe1, Ibsp, Icam1, Id2, Id3, Idi1, Inpp5b, Insig2, Itm2c, Kansl1l, Kansl2, Katnbl1, Kcna2, Pnp, Kynu, Lactb2, Lage3, Lamp2, Lamtor1, Lcat, Lgals8, LOC120101643, LOC120102456, LOC302085, LOC685548,
Ltap1, Mal2, Man1a1, Maob, Marchf6, Mbl1, Mdh2, Mgst1, Mpc1, Mrfap1, Mrpl17, Mrpl53, Mrps5, Msmo1, Mtch2, Mtor, Nedd4, Nek7, Nfe2l2, Nipsnap1, Nit2, Npm1, Nr1h4, Nrep, Nsdhl,
Nudt7, Otc, P4hb, Pabir1, Pawr, Pcbp1, Pdia3, Pdia4, Pecr, Peli1, Perp, Pgap6, Pgk1, Pgrmc1, Pigr, Plg, Pnrc1, Polr2g, Pon2, Ppif, Ppp1cc, Ppp1r3c, Ppp2r1b, Ppp4r3a, Prdx1,
Prkd3, Prodh2, Psma1, Psma2, Psmg1, Ptgr1, Ran, Rbp1, Retsat, RGD1565157, Rheb, Rida, Rmnd5a, Rnase4, Rnf10, Rnf5, Rnls, Rpl18, Rpl23, Rpl6, Rps20, Rraga, Rrp7a, RT1-Da, S100b,
Sc5d, Sccpdh, Sdcbp, Sdhd, Sec22b, Selenof, Selenop, Serf2, Serp1, Serpina3c, Serpina3m, Serpind1, Shmt2, Sigmar1, Slc10a1, Slc16a1, Slc25a30, Slc27a2, Slc2a2, Slc66a2, Slc6a13, Slco1a1, Slco2b1, Smim14, Snrnp25,
Snx24, Snx3, Spcs3, Srsf5, Stmp1, Stradb, Sub1, Suclg1, Sult1e1, Sult2a1, Tarbp2, Tcp1, Tent2, Tfam, Timm23, Timm8a1, Tln2, Tm4sf4, Tmbim6, Tmed2, Tmed7, Tmem14c, Tram1, Txn1, Txndc12,
Txnip, Ubqln1, Ugp2, Ugt2b15, Vdac2, Vps29, Vps51, Ythdf3, Zfand6, Zfp36l1
